Organism: Homo sapiens
Source: Enrichr library RNAseq Automatic GEO Signatures Human
Set type: genes differentially expressed between conditions of a GEO RNA-seq study

Up-regulated or higher (250):
TP53I11 ARHGAP25 ATP8B2 PRKCQ FTL ACTRT3 IL32 RPL13AP5 CHST2 KCNG1 TGFB1I1 GNG11 NKX3-1 B4GALNT1 DLL1 SMARCA1 HLA-C CABLES2 AAMDC AKR1C2 APLP1 FPR1 EVI2A CADM3 SLC43A2
IFI6 DRC11 FBXO32 DAPK3 GRN TXNDC15 HLA-F LBH MMP16 CDS2 MSRB3 CHRNB1 ADAM8 TYMP RASA3 TAGLN CD40 B3GALNT1 MCAM CSF2 GRK5 PAK3 IKBKE FAM167A MARCHF4
MRGPRX3 TMEM255B C7orf25 MAFB PAPPA2 TMEM35B SELENOM MT1L APH1B GFPT2 ST20-MTHFS IL23A CADM1 LYLDT1 SMPD1 IFI44 ACOT1 DLC1 STING1 GLIPR1 GLT8D2 RASSF10 MMP11 MOSPD1 PCDHB2
MEIS3 B3GALT4 TGFB2 MSC BEX4 CCDC152 RIGI EHD3 PALM2AKAP2 RTN1 ZNF229 GRINA SEMA4F FYN LPXN A4GALT EIF2S3B MYL9 CERCAM HOXA7 TIPE3 FEZ1 TMEM230 C1QTNF1 BBS1
AKR1C3 CD99L2 RP11-16F15.2 WDSUB1 B2M CCDC107 IFIT3 LMCD1 AKR1B1 IL7R DCN GLIPR2 DHRS2 SQSTM1 FUOM PSMB9 GNG2 IFIT2 SYDE1 RELB ZNF428 PIP4P2 EFNA1 MAPK11 VIM
RPL17-C18orf32 NINL FHL1 LIMS3 CLSTN2 ZNF20 RABAC1 CTSF CYB5R1 CXCL1 MMP15 COL6A1 COL6A2 SLC2A6 TAP1 ZFHX2 PKN1 DAB2 LARP6 TUBA1A GPR176 VEGFC MPP1 PRR5L IGFBP7
CSF1 MXD4 RNASEK-C17orf49 KRABD4 CD83 FLI1 TAPBPL HSD17B2 GBP2 NUAK2 RHOU IRAK2 NFKB2 IL24 KRT8P18 FBLN5 APBB1 GPR143 AVEN CIB2 TCHH DAGLA ZEB1 PDGFRL SCHIP1
ARHGAP31 CTC-360G5.8 CDH2 TNIP1 HS3ST2 KCNS3 ARHGAP45 FTH1 TPM1 GBA1 ARPIN-AP3S2 NME6 CDKN1A FMN1 SHANK3 DHRSX TMEM132A PTX3 RFTN1 TMSB4X SCCPDH SAA1 DCLK2 SPARC ANXA6
MMP2 ANOS1 TNFAIP6 IRF1 XXBAC-BPG246D15.9 LCN2 PCDHGA10 IQGAP2 TBCEL CHST12 CLDN23 TPGS1 FRG1CP RPP25 TRAF1 KIAA1549L STRADB EVA1A COMMD7 ZNF416 H4C15 CCNJL NAMPTP1 TRAM2 IL6
PLA2G15 THY1 CBX6 NLRC5 CDSN SNURF ZNF358 DMTN CEP112 PCBP4 CTTNBP2 MVP PRSS23 FKRP SRGN BASP1 PMP22 VWA5A ZNF200 IL1B GLMP TMEM98 GDAP1 CKS1BP3 NRCAM

Down-regulated or lower (250):
CES3, EPS8, TSHZ2, CNTN1, FBXO24, ETFBKMT, TMC5, FER1L4, HK2, CTD-3074O7.11, AL136097.1, IQCN, CA2, RP11-1212A22.4, OVGP1, ZNF608, BICDL2, PI4KAP1, SPTBN5, MSH5, THRB, SHISAL2A, TSC22D3, ZNF816-ZNF321P, CHKB-CPT1B,
VGF, ZDHHC11, TRHDE, HYPK, PLXNB1, PRXL2A, GJA1, ZFP36, ADTRP, RUMY3, HLA-V, RPL9P7, MYO18A, SAXO4, GABRE, RP11-497H16.5, MACC1, EPHB6, BLNK, PGM5, CYP4F11, SLC6A11, OSR1, KAZN, PLEKHA6,
ADAMTSL4, RP11-385D13.1, SEMA3B, HCAR1, ALDH3B2, CEMIP, MATN2, TEN1-CDK3, WNK4, GNAL, GGT7, NOTCH3, CD302, SLC7A8, STAG3L5P, ING2, ITGB1BP2, LEMD1, MAPK10, GNRHR2, F2RL3, EMC3-AS1, IRX5, RP11-1264N5.1, TNIK,
TGM4, OTUD1, ZNF121, EFEMP2, ARHGEF4, MSH5-SAPCD1, TRERF1, MTHFR, ELFN2, GRHL2, EP400P1, IL1RN, NR6A1, ATP5MC1P6, ZNF506, DNHD1, GPM6B, LAG3, RASEF, IFNE, EGR1, LRAT, RP11-159D12.5, ABCC2, GSTM2,
VAV3, SEC14L1P1, FAM86B3P, TIAM1, TM4SF1, KSR1, EFS, A2ML1, TPRXL, NR4A1, POLG2, COX6B2, ZNF692, MAP2, ABCA3, ZNF141, CDKN2B, P3H2, IL31RA, ZGLP1, BICDL1, POU5F1B, DYNLT2, CFAP53, TMEM63C,
FAM193B, PLEKHH1, ADGRL1, TEF, JAM2, SAPCD1, SUGP2, COBL, LPIN1, EREG, RAB11FIP4, MUC2, CYP2D7, SMN2, ZMYND8, LEAP2, ANKRD29, GOLGA2P5, CCDC17, ANKS1B, KRT17P1, ARL2-SNX15, BLOC1S5-TXNDC5, EPCAM, ONECUT3,
NR1D1, PEG10, MAPK4, MC1R, MAL2, STIMATE-MUSTN1, PAQR5, HMGB3P8, GREP1, TFCP2L1, ST6GALNAC2, FOSB, HSH2D, ERRFI1, MPP7, RGS2, SNORC, DDX12P, CYP4F3, PECAM1, SYNGAP1, KIAA0825, LTB4R, NR4A2, CTD-2583A14.11,
AGER, DOC2A, ADAT2, MYB, PLEKHA7, SULT1A4, BTBD8, TIGD7, CCDC57, PPARG, CDNF, MNMIP1, MFNG, ZNF334, PDK4, FOXA1, BCO2, NPAS2, SMG1P2, ERVW-1, MYO5B, PTPRZ1, ADCY10P1, PAQR6, PILRB,
NUP210, AC112229.1, C1orf210, TMC4, MRNIP, MYPN, VANGL2, IGFBP2, ZNF8-ERVK3-1, RP4-635E18.9, ARL17A, PASK, SMIM8, ATF7IP2, UNC5C, RUMY4, SLC9A5, CREG2, JMJD7-PLA2G4B, PAN2, PHKA2, ZNF276, CRYBG1, AP1S3, CD99P1,
ARID5B, PXYLP1, CPT1B, NYNRIN, SMOC1, KCNJ14, RGL3, RASSF5, SPINK5, RP11-188C12.2, SHLD2P1, CHDH, SEC14L5, ADARB2, PPARGC1B, PRKCE, MUC16, ERBB3, RP11-577H5.1, ENTPD2, PGPEP1, PER2, SYT7, B4GALNT3, TNNI2

Gene list: Phased Progressive Met Engagement GSE145850 1
Study: GSE145850
